Cisplatin-2 mg/kg in Saline-Rat-Liver-3d
Rattus norvegicus, Enrichr library DrugMatrix

Set type: genes differentially expressed in rat or human cells and tissues after a compound
Resource: https://ntp.niehs.nih.gov/drugmatrix/

Up-regulated or higher (308):
Acaa2, Acadm, Acsl4, Acta2, Adi1, Adprs, Adra2b, Akap4, Akr1c14, Akr7a3, Alas1, Alb, Angpt2, Ankrd13c, Apcs, Apoa1, Apoa2, Apoa5, Apoc1, Arg1, As3mt, Asgr1, Tat, Atf3, Atp1b1,
Atp5f1a, Atp5mc1, Atp5mf, Atp5pb, Atp5po, Azgp1, Babam2, Bag3, Bcap31, Bola1, Btf3, Btg2, Bzw1, C18h18orf32, C1qa, C1qbp, C5h1orf210, C5h1orf50, Calm2, Ccl6, Ccng1, Cd14, Cd302, Cd63, Cd74,
Cdc42, Cdkn1a, Cdo1, Cept1, Cfap161, Cfap20, Chka, Chmp5, Chpt1, Churc1, Cisd1, Cks1b, Clk4, Clpx, Cmbl, Cox14, Cp, Cpt1a, Creg1, Crem, Crym, Cstb, Cth, Ctsh, Ctsl,
Cxcl1, Cyp2c22, Cyp3a18, Cyp3a23-3a1, Cyp7a1, Decr1, Dram2, Dsp, Eci3, Eef1b2, Eif2s1, Eif2s2, Emc3, Enc1, Ephx1, Etf1, F10, Fam193a, Farsb, Fh, Fmo1, Fmo5, Fth1, Gch1, Gchfr,
Glul, Glyatl2, Gnmt, Grpel1, Gsr, Gsta2, Gstm1, Gsta3, Gstt3, Gtf2h5, Hacl1, Hadhb, Herpud1, Hibadh, Hikeshi, HIST1H4B, Hprt1, HSD3B, Hspa8, Hspb8, Hspe1, Ibsp, Icam1, Ifrd1, Immt, Isca2,
Itih3, Itih4, Itpa, Ivns1abp, Klf6, Klf9, Kynu, Lage3, Lamtor2, Lipc, Lmbrd1, LOC302085, LOC679725, Lrp11, Ltap1, Lypla2, Manf, Map2k5, Marchf6, Mat1a, Mbl1, Mdh2, Mfsd2a, Mgmt, Mgst1,
Mrpl15, Mrpl16, Mrpl17, Mrpl41, Mrps23, Mrps30, Mrps33, Mrps35, Mrps7, Msrb1, Naxd, Ndufa5, Ndufb11, Ndufb8, Ndufs2, Ndufs6, Ndufs7, Nfe2l2, Nifk, Ninj1, Nipsnap1, Nit2, Nob1, Npc2, Npm1,
Nptxr, Nqo1, Nr0b2, Nr1h4, Nudt4, Nupr1, Pabir1, Pacc1, Pbld1, Pcbp1, Pck1, Pdcd6, Pfdn1, Pfdn5, Pfkfb1, Phb2, Phlda3, Plac8, Plbd2, Pnpla2, Pnrc1, Pold4, Polg2, Pon2, Pop5,
Ppa1, Ppcs, Ppp1r3c, Prap1, Prdx1, Psma2, Psma5, Psma6, Psmb4, Psmd6, Ptcd3, Rab5if, Rack1, Rad23b, Ran, Rarres2, Rbis, Retreg1, RGD1309362, RGD1561181, RGD1564906, Rida, Rnase4, Rnd2, Rnf7,
Rpl10, Rpl10a, Rpl18, Rpl32, Rpl35a, Rpl39, Rpl6, Rpp14, Rps10, Rps11, Rps17, Rps19, Rps20, Rps3a, Rps5, Rps6, Rps7-ps20, Rps8, Rpsa, Rraga, RT1-Da, S100g, Sar1b, Sdhd, Sds,
Sec23b, Selenof, Selenoh, Selenow, Sephs2, Serpina10, Serpina3n, Slc22a1, Slc38a2, Smim26, Snrpel1, Sorbs1, Srxn1, Sub1, Sult1e1, Tacr1, Tarbp2, Tars1, Tbca, Tceal8, Timm10, Tlr4, Tmem11, Tmem126a, Tmem14c,
Tmem205, Tmem256, Tmem9b, Tmt1a, Tob2, Trap1, Trappc13, Tsku, Ttc1, Txn1, Uba2, Ube2b, Ube2g2, Ubl3, Ugdh, Ugp2, UGT1A6, Upb1, Uqcrc2, Uqcrh, Use1, Vdac3, Vmp1, Vps29, Wfdc2,
Xirp1, Zc3h15-ps3, Zfand6, Zfhx4, Zfp354a, Zfp36, Zfyve21

Down-regulated or lower (292):
A2m, Abcb11, Abcc6, Acaa1b, Acadl, Acads, Acadvl, Acly, Acp2, Acsl1, Acss2, Adh1c, Adipor2, Adora3, Adtrp, Aif1, Akr1a1, Akr1d1, Alad, Alas2, Alcam, Aldh3a2, Amfr, Aox1, Apoe,
Arap1, Arhgef19, Asic3, Atg101, Atp13a1, Atp5f1d, Atp5mc2, Atp5mc3, Avpr1a, Baat, Banf1, Bckdhb, Bkgd, Bsg, C13h1orf115, C1qc, C2, C3, C4bpa, C5l1, C9, Ca3, Canx, Ccdc47, Cdh1,
Cdipt, Cebpa, Ces1c, Cfi, Chtopl1, Clcc1, Clu, Col18a1, Comt, Copb2, Cope, Copz1, Cpb2, Cpn1, Cpq, Csad, Csrp1, Ctdsp1, Ctsc, Cxcl12, Cycs, Cyp1a2, Cyp2a2, Cyp2c11, Cyp2c6,
Cyp2e1, Cyp2f4, Cyp4f6, Cyp51, Dab2ip, Dcxr, Ddc, Derl1, Dio1, Dmgdh, Dnajc3, Dnase1l3, Dpp4, Dpys, Dus1l, Ebp, Echdc1, Echs1, Eif5, Enpp3, Fabp1, Fads1, Fads2, Fahd2a, Fasn,
Fbxw5, Fcgrt, Fetub, Fgb, Fmo3, Ftcd, Furin, G0s2, G6pc1, Gamt, Gbe1, Ghdc, Glod5, Grhpr, Gucy1b2, Gys2, Haao, Hacd2, Hal, Hao2, Hmga2, Hmgcs1, Hmgn1, Hnrnpk, Hp,
Hpn, Hrg, Hsd17b2, Hspa5, Htra1, Id3, Ifngr1, Igfbp3, Inhbe, Insig2, Ip6k1, Ivd, Kank1, Kcna2, Kdelr1, Kdelr2, Khk, Pnp, Lamp2, Lcat, Lcn2, Ldha, Ldhal1, Lman1, LOC100125365,
LOC120101643, LOC120102456, LOC685548, Lrp1, Lrpap1, Lsr, Mag, Mal2, Manba, Manbal, Me1, Mgat4b, Mif, Mpp1, Mrfap1, Mrps5, Msmo1, Mst1, Mtarc2, Mvd, Mvk, Myd88, Myh9, Napa, Ncl-ps1,
Ncln, Ndufb10, Nedd4, Nherf1, Nop9, Nos2, Nrep, Nsdhl, Ola1, Orm1, Osgin1, Ostf1, Otc, P4hb, Pah, Pdia3, Pdia4, Pecr, Pemt, Pgk1, Pgrmc1, Pi4ka, Pigr, Pitpnb, Pkig,
Pklr, Plg, Plpp3, Pmpca, Pmvk, Pon1, Popdc2, Ppif, Prelid1, Prkd3, Prodh2, Prph, Psma4, Psmb3, Psmb7, Psmd11, Psmd2, Psmd4, Psmg1, Pttg1ip, Rab38, Rb1, Rbm8a, Rcbtb2, Retsat,
RGD1565157, Rnf10, Rps15, S100b, Sc5d, Scp2, Sdf2l1, Sdhb, Selenop, Septin9, Serp1, Serpina3c, Serpina3m, Serpind1, Serping1, Sert1, Shmt2, Slc10a1, Slc22a18, Slc22a7, Slc27a2, Slc2a2, Slc37a4, Slc6a13, Slco2b1,
Slpi, Smpd1, Sod2, Sparc, Spcs3, Srd5a1, Ssr3, St3gal6, Stac3, Stard10, Stat2, Stmn1, SULT1C1, Sult2a1, Sumo3, Swi5, Tgm2, Timm8a1, Tm9sf2, Tmed10, Tmed2, Tmed7, Tmem176a, Tmpo, Tollip,
Tpt1, Tram1, Tsc22d1, Tst, Ttn, Tubb4b, Ube2f, Urah, Urod, Uso1, Usp3, Vkorc1, Vps25, Vps51, Wsb2, Zfp36l1, Znrf1
